Silenced gene: MED12L
Species: Homo sapiens
Database: CM4AI KOLF21J CRISPRi Gene Perturbation Atlas, Harmonizome

Up-regulated genes (235):
LRRC38, XPNPEP2, ISLR, CPB2, ABCC12, BPIFB4, ANKK1, GPR35, CLDN22, MUC1, HDAC10, FGF21, TADA3, SMIM35, TMPRSS4, WFDC8, UCN, TBC1D10C, FKBP1C, KRT40, DMRT1, CCDC154, HSPA1B, TOPORS, DRC1,
EVI2A, PLET1, ERVV-2, TRIM15, KCNA1, MYF5, OR5B2, IL18BP, RALA, GPR151, INPP5B, SMIM17, RNF183, RD3, PEAR1, UBAP1L, DVL3, OTUB2, IL1RN, HSPB9, TMEM204, KRT222, IGFL3, NPFF, DUSP29,
GPR62, LNX2, ARF4, FGFBP1, HAPLN2, ETV3, TACSTD2, NPPC, CCR6, TRPM5, CRYBB2, TMPRSS11F, LURAP1L, APOA1, MS4A4E, CLCA4, MDFIC2, A3GALT2, ATP5MGL, ADAM2, SMIM23, TRAF3IP3, NLGN4X, ABCG5, MOS,
SCG2, LGALS8, SLC44A1, HLA-DQA1, S100A1, IL1R1, CYP2E1, TLE6, WNT16, FAM107A, NUTM2F, PRB2, WDR64, TGM4, AOC1, MOGAT2, KIF12, DRC8, MUC20, ATP6V1A, SERPINB8, RHBDF1, PHOSPHO1, BHLHE40, SLC7A9,
DHX8, SAPCD1, CDC42EP3, NRROS, FNDC8, HRG, C12orf75, ZUP1, MTARC1, VSIG10L2, MS4A12, GPRC6A, TLR6, SLC22A16, BTK, ALOX5AP, TCIRG1, ERFL, FFAR4, ITGBL1, SPAAR, SRL, RHCG, ABCA4, CDHR4,
CSTA, CCDC38, SLC25A24, DHRS12, MYPN, SLC10A5, EPX, CTXN2, CDCP2, TEX13D, MRC1, CABP7, GNG5B, LRRC25, GAB3, MAD2L1, NR4A3, S100A2, OR9Q1, SIRPB2, TAX1BP3, TYW1B, PCDHGA1, SGO2, CHRNA6,
TXNIP, SLC7A14, CSNK2A2IP, CD80, ALAS2, C5orf24, HSF5, STOML3, YTHDF3, SCN8A, TMEM132E, OR10H3, OR9H1, FAIM2, TRPV5, FGF6, GLYATL3, MAB21L1, SLC6A3, CTCFL, CNR2, TNFRSF10D, SPATA22, HAVCR1, TRIM31,
TBC1D28, WFDC10A, MAB21L3, ZNF581, CERS3, C4BPA, MYH8, PRTN3, CFAP99, CLDN14, PCDHB6, LVRN, LCT, SLC22A14, USP12, NOTUM, KL, PRL, GBP1, FLT3, SLC22A6, ADGRD1, ZNF554, TEX101, JDP2,
EDDM3B, SMAD5, IGFBP7, TIGIT, ZNF84, TAS2R42, ZNF404, DRD2, MAGEA12, GCSAM, ZBTB16, SLC6A12, PCLO, PLA2G4E, RFX6, ZNF492, PLA2G2D, TTC24, PSMA8, OR3A3, DAO, DMRT3, ELP5, TMEM86B, MEP1B,
CCIN, TBC1D26, MAST1, WNT2, RGS8, HDC, HIGD1C, SLC17A5, KCNMB1, TLDC2
